Gene set: Thymol_Hs 766T
Species: Homo sapiens
Database: Harmonizome dataset Tahoe Therapeutics Tahoe 100M Perturbation Atlas
Description: Thymol perturbation in Hs 766T cell line (Tahoe Therapeutics)
Set type: drug perturbation
Association: gene-drug perturbation associations by differential expression of gene following drug perturbation
Measurement: gene expression by RNA-seq

Increased expression (100):
- MEF2A (myocyte enhancer factor 2A)
- NDRG1 (N-myc downstream regulated 1)
- MTSS1 (MTSS I-BAR domain containing 1)
- CLU (clusterin)
- LMO7 (LIM domain 7)
- MYOF (myoferlin)
- CD44 (CD44 molecule (IN blood group))
- MSN (moesin)
- FLNB (filamin B)
- MBNL1 (muscleblind like splicing regulator 1)
- TRIO (trio Rho guanine nucleotide exchange factor)
- RICTOR (RPTOR independent companion of MTOR complex 2)
- ERC2 (ELKS/RAB6-interacting/CAST family member 2)
- FOXO1 (forkhead box O1)
- TGM2 (transglutaminase 2)
- ITGA2 (integrin subunit alpha 2)
- KCNK1 (potassium two pore domain channel subfamily K member 1)
- SULF1 (sulfatase 1)
- PALM2AKAP2 (PALM2 and AKAP2 fusion)
- PLS3 (plastin 3)
- ESYT2 (extended synaptotagmin 2)
- ANXA1 (annexin A1)
- KTN1 (kinectin 1)
- KMT2E (lysine methyltransferase 2E (inactive))
- TXNIP (thioredoxin interacting protein)
- GPRC5A (G protein-coupled receptor class C group 5 member A)
- FTH1 (ferritin heavy chain 1)
- ATP2B4 (ATPase plasma membrane Ca2+ transporting 4)
- RNASEH2A (ribonuclease H2 subunit A)
- EMP1 (epithelial membrane protein 1)
- GOLGA4 (golgin A4)
- ITCH (itchy E3 ubiquitin protein ligase)
- PTK2 (protein tyrosine kinase 2)
- ENO1 (enolase 1)
- ITGA6 (integrin subunit alpha 6)
- SAMD9 (sterile alpha motif domain containing 9)
- FOXP1 (forkhead box P1)
- BCL2L1 (BCL2 like 1)
- AKAP9 (A-kinase anchoring protein 9)
- EZR (ezrin)
- RIN2 (Ras and Rab interactor 2)
- LRRFIP1 (LRR binding FLII interacting protein 1)
- GAPDH (glyceraldehyde-3-phosphate dehydrogenase)
- ARRDC3 (arrestin domain containing 3)
- NFATC2 (nuclear factor of activated T cells 2)
- STC1 (stanniocalcin 1)
- IL1RAPL1 (interleukin 1 receptor accessory protein like 1)
- ERO1A (endoplasmic reticulum oxidoreductase 1 alpha)
- DOK5 (docking protein 5)
- LOC112694756 (uncharaterized LOC112694756)
- LAMC1 (laminin subunit gamma 1)
- AOPEP (aminopeptidase O (putative))
- NR3C1 (nuclear receptor subfamily 3 group C member 1)
- FN1 (fibronectin 1)
- TPM3 (tropomyosin 3)
- SBF2 (SET binding factor 2)
- ANXA5 (annexin A5)
- SLK (STE20 like kinase)
- EXT1 (exostosin glycosyltransferase 1)
- SULF2 (sulfatase 2)
- ACTN4 (actinin alpha 4)
- P4HA1 (prolyl 4-hydroxylase subunit alpha 1)
- ARHGAP29 (Rho GTPase activating protein 29)
- BHLHE40 (basic helix-loop-helix family member e40)
- FNDC3B (fibronectin type III domain containing 3B)
- PDE4D (phosphodiesterase 4D)
- NAMPT (nicotinamide phosphoribosyltransferase)
- CDKN2A (cyclin dependent kinase inhibitor 2A)
- CSNK1A1 (casein kinase 1 alpha 1)
- PARP4 (poly(ADP-ribose) polymerase family member 4)
- CALB1 (calbindin 1)
- LGR4 (leucine rich repeat containing G protein-coupled receptor 4)
- LNPEP (leucyl and cystinyl aminopeptidase)
- DPYD (dihydropyrimidine dehydrogenase)
- SMAD3 (SMAD family member 3)
- YWHAZ (tyrosine 3-monooxygenase/tryptophan 5-monooxygenase activation protein zeta)
- ARHGAP21 (Rho GTPase activating protein 21)
- CAV1 (caveolin 1)
- AKAP13 (A-kinase anchoring protein 13)
- KLF5 (KLF transcription factor 5)
- MBNL2 (muscleblind like splicing regulator 2)
- ITGA3 (integrin subunit alpha 3)
- PALLD (palladin, cytoskeletal associated protein)
- ANXA2 (annexin A2)
- MYO10 (myosin X)
- NFAT5 (nuclear factor of activated T cells 5)
- ETS1 (ETS proto-oncogene 1, transcription factor)
- ZNF292 (zinc finger protein 292)
- PGK1 (phosphoglycerate kinase 1)
- TAGLN2 (transgelin 2)
- PTPN12 (protein tyrosine phosphatase non-receptor type 12)
- HSPG2 (heparan sulfate proteoglycan 2)
- FOSL1 (FOS like 1, AP-1 transcription factor subunit)
- SMG1 (SMG1 nonsense mediated mRNA decay associated PI3K related kinase)
- DSTN (destrin, actin depolymerizing factor)
- MYADM (myeloid associated differentiation marker)
- MARCKS (myristoylated alanine rich protein kinase C substrate)
- SQLE (squalene epoxidase)
- RNF217 (ring finger protein 217)
- B4GALT5 (beta-1,4-galactosyltransferase 5)

Decreased expression (100):
TPT1, PTMA, TIMP3, HSPA5, HLA-B, RPS24, RPL35A, INTS6, RPL34, TMSB10, RPS25, RPL37A, RPS21, RPL36A, RPLP2, RPS27A, RPL31, RPL26, RPLP1, IFI6, TMSB4X, CAVIN1, RPL11, RPS8, ACTG1,
RPL9, VDAC1, AHNAK, BLCAP, HNRNPH1, SEMA4A, RPS29, RPS23, RPL12, HM13, IER3, CD55, ADIRF, HSP90B1, VIM, FTL, RPS11, RPS13, RPS19, RPS27, SPINK5, MDM2, RPL7A, RPL27A, TRA2A,
YWHAB, NAP1L1, RPS3, ATP5F1E, NPM1, MGP, SP100, ARF1, SERPINE1, SYN3, TUBB4B, RPL23, HERPUD1, UQCRB, COX4I1, IFIH1, RALY, RPL19, FOXC1, DDIT3, SELENOK, RPS10, NT5C2, KDM3A, DLG1,
UQCRQ, TM4SF1, MYL12B, RPL38, SLCO1B3-SLCO1B7, MYL12A, ZMYND8, RABGEF1, GNAS, THBD, CUX1, EIF4G3, ZNFX1, ZBTB7A, RPS14, EEF1D, ENO2, RPS20, IFI27, TOMM7, CHCHD2, VCL, SLC25A37, HLA-A, AHRR
